Organism: Homo sapiens
Source: Enrichr library LINCS L1000 Chem Pert
Set type: genes differentially expressed after treatment with a drug or compound
Resource: https://clue.io/

Up-regulated or higher (117):
NEUROD6, EID1, ZSCAN2, PTPN22, CDKN1B, LAMA1, PVALB, KLHL20, PTPN21, IER3IP1, NR2E3, FGF14, OPRM1, IDS, TMT1A, BNIP3, NR4A3, DICER1, ATP8B2, LAMB4, CASP1, ID3, PRPF18, ZSCAN5A, ADCY9,
CARD8, PPP2R5D, RGS9, IGFBP1, CAST, ADARB1, SEC63, ETF1, ZSCAN18, IFNA10, OLFM1, ITSN1, C6orf120, YIPF1, IGF2R, PRR14, LGR4, ITGA4, CD164, TIMM44, ECPAS, DLEC1, APOA1, IGSF3, EPHX2,
SYNRG, IER3, PTMA, MACO1, TGM2, SHTN1, RPA1, ACBD3, HMOX1, DTX2, ME2, PVR, KRT12, TCF12, SMC3, ATF1, KIF22, IPO7, NRG1, LPCAT4, LONP2, KRT13, ARHGAP19, ASAP3, TCFL5,
RREB1, TAF1D, TRPM3, LIMCH1, COCH, PKLR, ZSWIM1, ITPR1, JUN, ILK, PRR16, PTPRC, CRLF1, SLC26A1, IGFALS, ZBTB24, HNF4A, COL4A3, PARD3, ITGB4, DOCK6, CGA, ATOSB, MFNG, PPIA,
BEX4, TMEM161A, OLFML2B, JMJD7, NPEPL1, TM4SF1, SNRPD3, XPO6, ID4, HNRNPH3, NTRK2, KCNK10, KCNA3, PHC1, ZNHIT3, IL22RA1, KLK13

Down-regulated or lower (160):
EML3, MROH7, ACAP1, GPR37, GALNT7, KHDC4, ARHGAP25, CALM1, CDK13, CAMK2B, BIN3-IT1, AOC4P, CCND3, ACO1, DCLK2, ARIH2, JPT2, CD84, CHTOP, SFN, STAT5B, CYP4A11, CENPC, ALOX12, ZNF586,
STAT3, ATP6V0E2, COPS7A, RXYLT1, CYP27B1, PSPH, JMJD6, APOM, CXCR1, PSMD2, ATXN7L1, TASOR2, HAND2, DNAJC2, DMAC2L, NPC1, AGK, ARL15, OSGIN1, KAT6A, BHLHE40, ARID5B, FMO2, ATF4, CD86,
ARHGEF7, ERAP1, CCT6B, FKBP4, WASHC5, ABLIM1, HDGFL3, PLSCR3, DAXX, ANGPTL2, DNAJA3, EED, AGRP, DNALI1, CASP3, C3, BTG3, CAMK1G, TMCO1, GNPDA1, CALU, GALNT2, FUBP1, JADE2, LIPA,
SMNDC1, CGGBP1, SGCB, DNM1, ANKRD10, AMACR, SESN1, B3GALT1, FGL2, SQOR, ADCY10, FTCD, CCR2, COL9A2, SH3BP5, WASF3, ELF5, AHSA1, RAC2, TSR3, CYLD, BLOC1S1, NUSAP1, EXOC3, GJB1,
DEPDC5, DDX19A, PAXBP1, FDFT1, BAG4, AMDHD2, CEP85, RFC2, ELAC2, CCR9, LYRM1, GOLGA2, NOSIP, AIMP2, SLC25A14, FXYD5, ITCH, ARHGAP32, FLOT1, ABCF1, CCT8, CARMIL1, MYRF, FN1, HESX1,
NNT, ANXA5, HOXA2, CHPF2, CCN2, CD163, ATPAF2, CHI3L1, DAP, AQP4, CTRL, ELAVL1, ANKRD36BP2, PTK2B, DENND1C, ELAC1, FFAR3, CHIC2, PIK3R4, KIF14, LPGAT1, GCAT, ATG12, AQP1, FOXA2,
ABCD2, ATP6V1C1, USP14, PHGDH, KLHL21, ZNF160, ADH5, EDNRB, P4HTM, EGFR

Gene set: CPC011 A549 6H-epirubicin hydrochloride-10.0
